Gene set: LJP009 A375 24H-GSK-1059615-0.37
Species: Homo sapiens
Database: Enrichr library LINCS L1000 Chem Pert
Set type: genes differentially expressed after treatment with a drug or compound
Resource: https://clue.io/

Up-regulated or higher (46):
- ANXA4 (annexin A4)
- CCNG2 (cyclin G2)
- SOX9 (SRY-box transcription factor 9)
- CFB (complement factor B)
- DKK1 (dickkopf Wnt signaling pathway inhibitor 1)
- CCL20 (C-C motif chemokine ligand 20)
- TOX3 (TOX high mobility group box family member 3)
- IGFBP5 (insulin like growth factor binding protein 5)
- EIF4B (eukaryotic translation initiation factor 4B)
- IDO1 (indoleamine 2,3-dioxygenase 1)
- TRDV3 (T cell receptor delta variable 3)
- HLA-B (major histocompatibility complex, class I, B)
- HDAC6 (histone deacetylase 6)
- CP (ceruloplasmin)
- FAM117A (family with sequence similarity 117 member A)
- WNT5A (Wnt family member 5A)
- IDS (iduronate 2-sulfatase)
- EREG (epiregulin)
- ZBTB18 (zinc finger and BTB domain containing 18)
- PDLIM4 (PDZ and LIM domain 4)
- CXCL8 (C-X-C motif chemokine ligand 8)
- ATP5MC2 (ATP synthase membrane subunit c locus 2)
- POSTN (periostin)
- TRD (T cell receptor delta locus)
- ALDOA (aldolase, fructose-bisphosphate A)
- MFAP5 (microfibril associated protein 5)
- PYGL (glycogen phosphorylase L)
- CHI3L1 (chitinase 3 like 1)
- LGR5 (leucine rich repeat containing G protein-coupled receptor 5)
- STC1 (stanniocalcin 1)
- NT5E (5'-nucleotidase ecto)
- PDZK1IP1 (PDZK1 interacting protein 1)
- NR4A2 (nuclear receptor subfamily 4 group A member 2)
- EFNB2 (ephrin B2)
- GREM1 (gremlin 1, DAN family BMP antagonist)
- LY75 (lymphocyte antigen 75)
- TP53 (tumor protein p53)
- MXRA5 (matrix remodeling associated 5)
- CD74 (CD74 molecule)
- PFDN5 (prefoldin subunit 5)
- FZD6 (frizzled class receptor 6)
- PLAAT4 (phospholipase A and acyltransferase 4)
- RPS4Y1 (ribosomal protein S4 Y-linked 1)
- PDLIM1 (PDZ and LIM domain 1)
- ASPN (asporin)
- MMP1 (matrix metallopeptidase 1)

Down-regulated or lower (33):
AKR1C1, AKR1C2, AQP3, BNIP3, C7, CD320, CDC25A, CLU, CNDP2, CRELD2, CSTA, CTSZ, CYP3A5, DDIT4, EPHA3, FABP5, FSCN1, HPGD, KCTD12, KRT17, MLLT11, MSMB, NAT1, NKX3-1, POP4,
PRKACB, RGS2, RPS11, S100A2, SLC39A8, SLPI, SPR, TACC1
